MCRS1
Homo sapiens, CM4AI KOLF21J CRISPRi Gene Perturbation Atlas, Harmonizome

Up-regulated genes (309):
OR52A5, TGM7, UGT1A8, RP1, PODNL1, MAP7D2, ZNF300, DDX43, IGIP, HTR6, SPEM1, PDE7B, CD6, ANKRD7, HP, CYP2F1, OTOA, ADGRF4, RBM47, NCAN, GTF2A1L, DNAAF19, CSGALNACT1, EFNB1, OR2A5,
GOLGA6C, SPMIP3, PITX2, DUSP10, NTRK1, PLCG1, SERPINB11, CYGB, TSGA10IP, MEFV, TMEM41B, PDPN, RPL18, ADPGK, RPL10, ZNF257, ADCY10, SLA, HPD, BANP, CES4A, GPSM3, FZD4, DOCK4, TNFSF9,
TRIM50, CNTFR, ADRA1A, SAMD11, LMNTD1, PLXDC2, SPDEF, TDRD6, CLUL1, MROH5, SPDYE6, NAP1L5, PDZD4, KLF15, TTC29, SHISAL2A, SPMIP10, ZNF441, SLC46A2, PNPLA2, C1orf202, KDM4C, CSAG3, CDC42BPA, PHF21B,
ITGA10, ZC3H11C, MST1R, POLDIP2, SIX6, CEP170B, IL32, ACTL8, FAM110D, RDH16, PTPN20, TMEM79, ADM2, PRSS51, TIGD7, CIITA, PLCZ1, C9orf57, INHBC, SIGMAR1, KNG1, DNAJB13, ERICH5, KRTAP13-4, LOC124903372,
SLC25A13, ACSS1, MLLT6, MYO1A, PHKG1, LOC124904542, SLC22A4, PEAK3, CTCF, SLC9A2, MAOB, PLA2G2C, CELF3, GPR34, PCBP1, ZNF580, FGD2, KCTD21, SPMIP6, ZNF621, MS4A13, SLC2A5, LGALS9, ARSH, KIF4A,
OSBPL3, H3-7, RGS8, OR2F1, CXorf65, AK1, DLK1, FNDC8, IL1RN, ITGA11, TMEM196, JPH2, TRIM7, IDO2, MSANTD1, ANO8, KANSL2, PEX13, C12orf42, LIPH, ST13, F2, C11orf42, C1orf105, H2BW2,
MYBPC2, IGFL4, INPP1, ADGRF5, CIB1, CISH, SRP72, MAP6, GPR26, NPB, WASF2, CIMIP2B, ACTR5, SDHAF4, OR6A2, TFEB, ZSCAN31, GTF3C4, SLC35A2, FLI1, RPL23, LRRN4CL, WDFY4, RTL9, TECR,
C3orf38, LAPTM4A, MEIOSIN, ST6GALNAC1, ALOX15, LARP7, SH2D4B, LCT, TTLL13, ZNF624, PNLIPRP2, C17orf114, LYST, GJA9, TSHR, CCR3, C21orf58, PIP, UPB1, MS4A12, KYNU, VSTM2B, SPDYE11, FAM9B, KLF8,
VPS50, PSD4, GPR50, ZPBP, TOMM5, ASGR2, ERFL, FCRL5, LMNTD2, RAD21L1, ADARB1, LIME1, SCARF1, LRCOL1, FGF22, CYB561D1, NUTM2G, OTUD6A, EEF2KMT, TPSB2, MCMDC2, FGF8, ZNF33A, ADAD2, OR13A1,
TRIM73, NFIX, SLC26A4, EPHA5, PYROXD1, APBB3, UBE2U, CD38, SMPD3, PSMD3, EOLA1, ANGPTL7, RACK1, PLD3, ACY1, ANKIB1, SYT1, MTHFR, BTNL2, LOC112694756, DLEC1, SAMD15, CATIP, TSPAN2, DISP2,
ABHD1, DRC1, TP53TG5, KCNS1, MYBPHL, LTF, UPK1A, SERPINB8, MEIS2, LANCL3, DKK2, EWSR1, CFAP91, RBM10, CATSPERQ, RPS25, NT5C, WFDC10A, C18orf63, SCN10A, GAD1, SLC12A9, GYG2, TBCA, SPACA9,
CAP1, KIF9, CRYBA4, MUCL3, SDCBP2, MEI1, AZIN2, LYVE1, TAS2R5, MFN1, RAMP3, SCGN, TEX46, BSPH1, KLHL1, TNFRSF18, PLA2G10, HBA2, CNTNAP3B, ABTB1, IL5RA, LAMA4, DNAJC28, C2CD4D, SSX2IP,
SPHKAP, ZNF541, CAGE1, PRCD, COL11A2, HES4, C1QTNF9, ZDHHC18, NME4
